Organism: Homo sapiens
Source: Harmonizome dataset Carcinogenome Chemical Perturbation Carcinogenicity Signatures
Set type: small molecule perturbation
Association: gene-small molecule perturbation associations by differential expression of gene following small molecule perturbation
Measurement: gene expression by L1000 assay

Increased expression (37):
- MLLT11 (MLLT11 transcription factor 7 cofactor)
- MYLK (myosin light chain kinase)
- CNPY3 (canopy FGF signaling regulator 3)
- CXCL2 (C-X-C motif chemokine ligand 2)
- SQOR (sulfide quinone oxidoreductase)
- UBQLN2 (ubiquilin 2)
- ZFP36 (ZFP36 zinc finger CCCH-type)
- CCL2 (C-C motif chemokine ligand 2)
- ABCC5 (ATP binding cassette subfamily C member 5)
- P4HTM (prolyl 4-hydroxylase, transmembrane)
- INPP1 (inositol polyphosphate-1-phosphatase)
- EAPP (E2F associated phosphoprotein)
- CTSL (cathepsin L)
- KIFBP (kinesin family binding protein)
- NPDC1 (neural proliferation, differentiation and control 1)
- TRIB3 (tribbles pseudokinase 3)
- VAT1 (vesicle amine transport 1)
- NOSIP (nitric oxide synthase interacting protein)
- CCP110 (centriolar coiled-coil protein 110)
- EPHA3 (EPH receptor A3)
- GLRX (glutaredoxin)
- TIMP2 (TIMP metallopeptidase inhibitor 2)
- MVP (major vault protein)
- RFNG (RFNG O-fucosylpeptide 3-beta-N-acetylglucosaminyltransferase)
- SLC35F2 (solute carrier family 35 member F2)
- GNAI1 (G protein subunit alpha i1)
- PRR15L (proline rich 15 like)
- IKZF1 (IKAROS family zinc finger 1)
- GPER1 (G protein-coupled estrogen receptor 1)
- IGF2R (insulin like growth factor 2 receptor)
- ARHGEF2 (Rho/Rac guanine nucleotide exchange factor 2)
- SQSTM1 (sequestosome 1)
- TBP (TATA-box binding protein)
- EIF4EBP1 (eukaryotic translation initiation factor 4E binding protein 1)
- IL4R (interleukin 4 receptor)
- GPATCH8 (G-patch domain containing 8)
- PEX11A (peroxisomal biogenesis factor 11 alpha)

Decreased expression (43):
- NT5DC2 (5'-nucleotidase domain containing 2)
- PCNA (proliferating cell nuclear antigen)
- CCNB1 (cyclin B1)
- TCTN1 (tectonic family member 1)
- MRPS2 (mitochondrial ribosomal protein S2)
- LSM6 (LSM6 homolog, U6 small nuclear RNA and mRNA degradation associated)
- IDH1 (isocitrate dehydrogenase (NADP(+)) 1)
- PLK1 (polo like kinase 1)
- CDC25B (cell division cycle 25B)
- LDHD (lactate dehydrogenase D)
- UGDH (UDP-glucose 6-dehydrogenase)
- CDC20 (cell division cycle 20)
- TOP2A (DNA topoisomerase II alpha)
- UBE2C (ubiquitin conjugating enzyme E2 C)
- BUB1B (BUB1 mitotic checkpoint serine/threonine kinase B)
- MYBL2 (MYB proto-oncogene like 2)
- DHRS7 (dehydrogenase/reductase 7)
- CDK1 (cyclin dependent kinase 1)
- CCNA2 (cyclin A2)
- AURKB (aurora kinase B)
- NFKBIA (NFKB inhibitor alpha)
- PKIG (cAMP-dependent protein kinase inhibitor gamma)
- ISOC1 (isochorismatase domain containing 1)
- PSRC1 (proline and serine rich coiled-coil 1)
- TK1 (thymidine kinase 1)
- DHX29 (DExH-box helicase 29)
- LSM5 (LSM5 homolog, U6 small nuclear RNA and mRNA degradation associated)
- GOLT1B (golgi transport 1B)
- HMGCR (3-hydroxy-3-methylglutaryl-CoA reductase)
- SUV39H1 (SUV39H1 histone lysine methyltransferase)
- CHEK1 (checkpoint kinase 1)
- BIRC5 (baculoviral IAP repeat containing 5)
- LBR (lamin B receptor)
- ADI1 (acireductone dioxygenase 1)
- ICAM3 (intercellular adhesion molecule 3)
- MELK (maternal embryonic leucine zipper kinase)
- NRIP1 (nuclear receptor interacting protein 1)
- ACAA1 (acetyl-CoA acyltransferase 1)
- POLR1A (RNA polymerase I subunit A)
- STMN1 (stathmin 1)
- YKT6 (YKT6 vesicular SNARE protein)
- EDEM1 (ER degradation enhancing alpha-mannosidase like protein 1)
- ABCB6 (ATP binding cassette subfamily B member 6 (LAN blood group))

Gene set: CRCGN014_HEPG2_24H:H08
1-[2,2-dichloro-1-(4-ethylphenyl)ethyl]-4-ethylbenzene 40.6 um perturbation at 24 h in HEPG2 (Carcinogenome)
